EZH2 (DataSet_03_330)
Homo sapiens, KnockTF

Method: differential expression after knockdown or knockout of a transcription factor or cofactor; direction is not given

Most changed genes, in the source's order (500):
IFIT1, RSAD2, IFIT3, CRISP3, ACP3, TNFRSF11B, EZH2, LOC100272216, OASL, FCGBP, CNOT6, IFIT2, KCNF1, IFI6, CLDN12, MEST, PLA2G4A, S100P, TTC19, AP2M1, WDFY1, SUCLG2, FTO, IER5, GLOD4,
PLA2G2A, NDUFA3, LAMC1, LAMP2, HAUS1, ARHGEF26, PRUNE2, HSD17B11, CCND1, SERINC5, UHMK1, PTGFR, HS6ST2, CFAP20, MAPKAPK5, HSPB1, BRMS1L, SLC16A1, ZNF559, MTMR6, ZDHHC20, HINT3, DSC2, GNG12, MAN1A1,
PLK2, ZNF658, ZMAT2, ALKBH6, LNP1, ADD3, ABCG2, JPT2, DIO1, LAMP1, REEP3, GADD45A, PLEKHH1, ACSL1, CXCL10, SNRNP27, OTUD6B, CD24, RAB3A, ISG15, PLA2G7, EID2, PROCR, PRRG1, GJB2,
ZNF432, RHOQ, SYPL1, MT2A, CASP7, LGALS8, FGF13, ZCCHC24, DYNLT3, BBS12, LYPLA1, C17orf58, GPNMB, TNFSF15, LIMCH1, F2RL1, BLNK, GATC, MT1H, RPS27L, ZNF268, ATF1, PTPRR, BTBD1, RAP2C,
SECISBP2L, GOLPH3L, SLC16A9, SOCS4, TIGAR, AP1S1, SDHAF3, RNF144B, PITX1, TOMM70, ACAD8, RLIG1, UBE2E3, DUSP4, CRK, SLITRK6, FLVCR1, UBQLN1, ZBBX, PEX19, ARHGAP18, CMA1, PDIK1L, SLC39A10, FMR1,
EID2B, ZNF600, NEDD1, RAC1, ID2, PIGR, TTTY15, IMPA2, AADAT, PGRMC2, NFIA, SPRYD4, GTF2H2B, MFN1, TMEM87B, ANKRA2, TMEM47, POLE3, PRR13, WASF1, SFXN1, API5, THUMPD1, ZNF281, ARB2A,
PLPP1, EPS8, ULBP2, RAD21, DDHD2, PRKAR2B, CFL2, PRMT3, NLK, MT1X, CP, FAAH, TOMM5, NAP1L2, CDV3, VAV3, TP53INP1, HOMER1, SNX7, PMAIP1, DMRT1, CCDC126, ASZ1, NCEH1, PIGB,
SLC16A6, POLR2C, PIK3R1, WNT7B, GALNT3, PKIA, SPINK6, AZIN1, RTN1, ZNF426, FEM1C, YRDC, FAM110C, ATP2B4, SYNGR3, EMB, KPNA5, SGPL1, TSPAN6, SNX30, ESRP1, ANGPT2, BAX, PSME4, MSMB,
PBX3, ABHD2, CXADR, C15orf61, ACOT7, PBXIP1, GPR137C, SLC50A1, LRRC49, GEMIN5, NDRG3, CFAP263, PLEKHB2, AP2S1, SUDS3, LELP1, HERC5, DCPH1, TMEM106B, LOXL1, OCLN, SHC2, CUTA, ARID4A, NFE2L1,
MANF, CYB5B, GPAM, STARD3NL, GCNT2, HACD2, AIDA, DSEL, NETO2, CDC26, OR8B2, SIRPD, SLK, FRY, DDC, CD164, GALNT7, PGM3, BIK, MALT1, CKS1B, USP54, LAMA5, TRIM59, G3BP1,
TXNDC12, OGFRL1, C14orf132, PIP5K1A, PROS1, SLC30A4, IFITM3, TMPRSS11E, ZNF532, TP53I3, MT1F, CNOT8, AMMECR1, SAR1B, PIK3CB, IGFBP3, GRB14, HMGN3, BAZ2B, WDR36, CARNMT1, DDX6, LCP1, SLC26A2, MTFR1,
CDC40, ADAMTS1, UGT2B15, HYCC2, CMTM6, CEL, KLF11, ARHGAP12, TBK1, SLC25A33, LYN, DUSP10, CRY1, SELENBP1, SLC5A6, CIMIP2B, DPM2, TWIST1, MTIF2, TSEN34, FZD7, ZBTB43, AHRR, OR5I1, SH3D19,
MAP9, PPA2, ZPLD1, PTEN, RPA4, WDR47, DDIT4L, DNAJB14, HADHB, TMEM45A, APOD, TBPL1, GSTT2, TBC1D24, CA12, VAMP2, PHACTR2, SF3B4, FAS, ARG2, KIAA1191, C1orf52, PSD3, PLEKHF2, BAMBI,
FOLH1B, ARFIP1, KLHL2, TMX1, RPUSD4, HTR3B, DCAF17, HSPA13, DLEU2, RAB26, RGL1, MEGF9, STEAP3, MAP4K3, PPIL4, RSRC1, RIT1, CCDC83, BLTP3A, SMAP2, CTNNB1, MAL2, C2orf69, AP2B1, CDC42SE1,
ARMCX3, CCDC68, DICER1, SYT4, C2orf76, LEF1, MCM3, ADAM9, EAPP, ITGAV, LY96, CSRP1, LMNB1, GPX8, NANOS1, RNASE4, KGD4, RNF138, ROR2, SEC23A, NAPEPLD, CASP3, CUX1, LSM1, AGAP4,
SLC31A1, DLST, CRIPAK, UQCC3, FAM169A, KLHL24, PAK6, BARD1, BMX, ENC1, RNF128, SLC9A7, CHMP4B, BEX5, DNAJC12, NBN, RBBP9, IFI44, AP1S3, CHFR, ABLIM1, CD81, AASS, FTSJ1, ZFAND3,
KTN1, MAP2, OXR1, ARHGEF18, PANK3, SHTN1, USP33, PCDHA2, LPCAT3, P2RX3, BLOC1S2, RAP1B, TRAPPC8, NR3C2, HOMER2, TIGD7, MAFB, SLC20A1, SCARB2, PPP6R3, RBMXL1, BCL7A, LRFN3, PCDHB5, STAM,
IMMP1L, KIF21A, ME2, EXTL2, CPOX, TSHB, WSB2, SCGB3A2, CILK1, CCDC77, RSAD1, CLDN8, SYPL2, NSA2, ARHGAP19, KLHL15, TMEM184C, UBL7, PSEN2, CRYM, ANKRD52, TGOLN2, ZMAT3, MRPL44, ATP6V0E1,
IRX4, SRD5A1, ATF4, MREG, LIPH, GPN3, TEX13B, TDRD7, IFITM2, TSN, OSTC, COPZ1, TFPT, PCDHB7, CERT1, AQP11, RAB11FIP2, ALDH9A1, SLC27A2, PSMC1, BCKDHB, CHRNB1, MYCBP2, MMGT1, LIMA1,
DHRS11, VIPR1, RRP1B, ARL8A, AKIRIN2, ABAT, NAT14, VEZF1, GK3, ZNF792, GPR160, AKT1, TMEM68, PTBP2, CADPS2, NOG, STARD10, RIN2, SLC38A6, SLC26A6, HK2, RNF111, POMP, TMEM158, EFR3A
